CPC018 SKB 24H-BRD-K03015355-10.0
Homo sapiens, Enrichr library LINCS L1000 Chem Pert

Set type: genes differentially expressed after treatment with a drug or compound
Resource: https://clue.io/

Up-regulated or higher (49):
VPS72 QKI DTL AURKA TMCC1 KCNK15 NR0B1 INPP5D MISP DNAJC9 ALDOA ADRA1A CACNB2 SMC3 IL17RC ALG8 IQGAP1 FAM184A ERG AHCYL2 CLIP1 BAHCC1 CYP1A2 GYS1 GDI2
APOA1 IRF5 DDX19A ATP2B1 PGM1 HEPH AKT3 ALDH9A1 ADAMTS9 ART3 PDHX CLEC1B BBS7 MAP7D1 CDV3 NR0B2 PLCB3 CPNE6 CPOX ZNF362 NYX REEP4 ERG28 CARD10

Down-regulated or lower (66):
GMCL1, CCL5, ATF4, GET3, ATP6V0A1, ZNHIT6, BCLAF1, AFM, ARPC2, SLC5A6, KIAA0319L, LINC01565, ASMT, ZNHIT3, RETREG2, ECEL1, ARL3, ARFIP2, FBXO9, EP400, HDAC6, FAS, COL19A1, KIFBP, CCDC92,
BTD, GFPT1, KIR3DL1, BABAM2, TSEN2, SEC22B, PPP6R1, ASGR1, CCL18, AP3D1, ID3, EN2, ZNF787, AP3S2, DENND1C, ZNHIT2, IKBKB, CALCRL, RRP8, EIF2S2, GOLPH3, EHMT1, FAM182B, CHD8, NUCB2,
CTTN, DCAF8, CACNG5, ZSCAN12, ZNF783, CILP, CACNG4, ASRGL1, ALAS1, PLK1, CHRNA4, PSME2, CAPN10, ZNF79, ADAM17, CDK10
